# CA-38-JF31_10uM

Organism: Homo sapiens
Source: Harmonizome dataset NIBR DRUG-seq U2OS MoA Box Gene Expression Profiles
Set type: drug perturbation
Association: gene-drug perturbation associations by differential expression of gene following drug perturbation
Measurement: gene expression by RNA-seq

Dose=10uM, Novolactone, covalent HSP70 inhibitor targeting HSPA1A, HSPA4, HSPA8 (Novartis, 146680908)

Increased expression (18):
- RPS29 (ribosomal protein S29)
- RPS18 (ribosomal protein S18)
- RPS21 (ribosomal protein S21)
- FAU (FAU ubiquitin like and ribosomal protein S30 fusion)
- RPL38 (ribosomal protein L38)
- RPS5 (ribosomal protein S5)
- RPL36 (ribosomal protein L36)
- POLR2L (RNA polymerase II, I and III subunit L)
- ATOX1 (antioxidant 1 copper chaperone)
- UBC (ubiquitin C)
- RPS10 (ribosomal protein S10)
- SSR4 (signal sequence receptor subunit 4)
- RPLP2 (ribosomal protein lateral stalk subunit P2)
- LGALS1 (galectin 1)
- NDUFA3 (NADH:ubiquinone oxidoreductase subunit A3)
- RPL37A (ribosomal protein L37a)
- UQCR11 (ubiquinol-cytochrome c reductase, complex III subunit XI)
- NDUFA11 (NADH:ubiquinone oxidoreductase subunit A11)

Decreased expression (10):
- ZNF250 (zinc finger protein 250)
- POTEF (POTE ankyrin domain family member F)
- DCBLD1 (discoidin, CUB and LCCL domain containing 1)
- UBAP2 (ubiquitin associated protein 2)
- MARCKSL1 (MARCKS like 1)
- EIF1 (eukaryotic translation initiation factor 1)
- LRRC37B (leucine rich repeat containing 37B)
- DNMT1 (DNA methyltransferase 1)
- NFKBIA (NFKB inhibitor alpha)
- TARDBP (TAR DNA binding protein)

Link: https://pubchem.ncbi.nlm.nih.gov/compound/146680908
